Organism: Homo sapiens
Source: Enrichr library LINCS L1000 Chem Pert
Set type: genes differentially expressed after treatment with a drug or compound
Resource: https://clue.io/

Up-regulated or higher (57):
ACAP1, ADH5, AMZ2, ARRB2, BCAT1, BLK, BSPRY, C5, CA4, CALCOCO1, CBL, CD6, CDADC1, CDHR1, CLEC16A, COL8A1, CRLF2, CXCL13, CXCR1, DHRS2, DICER1, DNAJC2, DNAJC4, DNAJC9, DTL,
EPOR, ERG, ERLIN1, FMO2, GAPDH, HDAC6, HEG1, HHEX, HSP90B1, HSPH1, KLHL21, LOXL1, MAIP1, MELK, OXA1L, PHGDH, POLR1G, PPAT, PRB1, PSMA2, PTGS1, PTK2B, REG1CP, RETREG2, RITA1,
SLC35A1, STX1A, SYNE2, TEX41, TFDP1, WDR26, ZNF586

Down-regulated or lower (33):
- ARHGAP22 (Rho GTPase activating protein 22)
- PGGT1B (protein geranylgeranyltransferase type I subunit beta)
- NR4A3 (nuclear receptor subfamily 4 group A member 3)
- SMNDC1 (survival motor neuron domain containing 1)
- ARHGDIA (Rho GDP dissociation inhibitor alpha)
- ANO10 (anoctamin 10)
- EPAS1 (endothelial PAS domain protein 1)
- PSG3 (pregnancy specific beta-1-glycoprotein 3)
- ITPR1 (inositol 1,4,5-trisphosphate receptor type 1)
- COPZ1 (coat protein complex I subunit zeta 1)
- ATOSB (atos homolog B)
- SYNRG (synergin gamma)
- SPAG7 (sperm associated antigen 7)
- NAV2 (neuron navigator 2)
- PREPL (prolyl endopeptidase like)
- KLK13 (kallikrein related peptidase 13)
- MTMR7 (myotubularin related protein 7)
- SLCO5A1 (solute carrier organic anion transporter family member 5A1)
- ENDOU (endonuclease, poly(U) specific)
- XBP1 (X-box binding protein 1)
- DCAF11 (DDB1 and CUL4 associated factor 11)
- PRLR (prolactin receptor)
- SHTN1 (shootin 1)
- EFCAB11 (EF-hand calcium binding domain 11)
- UCP3 (uncoupling protein 3)
- MACF1 (microtubule actin crosslinking factor 1)
- ALOX5AP (arachidonate 5-lipoxygenase activating protein)
- CD164 (CD164 molecule)
- CAPG (capping actin protein, gelsolin like)
- PTPN13 (protein tyrosine phosphatase non-receptor type 13)
- ASCL1 (achaete-scute family bHLH transcription factor 1)
- KRIT1 (KRIT1 ankyrin repeat containing)
- PIGF (phosphatidylinositol glycan anchor biosynthesis class F)

Gene list: CPC020 VCAP 6H-BRD-K50234570-10.0
